# BDNF

Organism: Mus musculus
Source: PTMsigDB
Category: sites that change under a treatment, curated by PhosphoSitePlus

Proteins with sites that go up (5):
- Akt1 (Akt serine/threonine kinase 1): S473 up; PMID 23064382, 26945062
- Creb1 (cAMP responsive element binding protein 1): S133 up; PMID 11723177, 16427017
- Mapk1 (mitogen-activated protein kinase 1): T183 up; Y185 up; PMID 10533983, 20064930, 23064382
- Mapk3 (mitogen-activated protein kinase 3): T203 up; Y205 up; PMID 20064930, 10533983, 23064382
- Ntrk2 (neurotrophic tyrosine kinase, receptor, type 2): Y515 up; S478 up; PMID 14581459, 11877382, 20064930, 23064382, 17341134
